# CPC006 HA1E 6H-trifluoperazine dihydrochloride-10.0

Organism: Homo sapiens
Source: Enrichr library LINCS L1000 Chem Pert
Set type: genes differentially expressed after treatment with a drug or compound
Resource: https://clue.io/

Up-regulated or higher (28):
- CHRDL1 (chordin like 1)
- CCDC144A (coiled-coil domain containing 144A)
- ADAM23 (ADAM metallopeptidase domain 23)
- ITCH (itchy E3 ubiquitin protein ligase)
- ATP2B2 (ATPase plasma membrane Ca2+ transporting 2)
- CRH (corticotropin releasing hormone)
- DST (dystonin)
- CIZ1 (CDKN1A interacting zinc finger protein 1)
- IL17RC (interleukin 17 receptor C)
- ETAA1 (ETAA1 activator of ATR kinase)
- EPS15 (epidermal growth factor receptor pathway substrate 15)
- KANSL1L (KAT8 regulatory NSL complex subunit 1 like)
- BATF (basic leucine zipper ATF-like transcription factor)
- NOTCH1 (notch receptor 1)
- NFIB (nuclear factor I B)
- CDK13 (cyclin dependent kinase 13)
- OGT (O-linked N-acetylglucosamine (GlcNAc) transferase)
- PPP1R7 (protein phosphatase 1 regulatory subunit 7)
- DSG2 (desmoglein 2)
- CAPN10 (calpain 10)
- ADH5 (alcohol dehydrogenase 5 (class III), chi polypeptide)
- KCND3 (potassium voltage-gated channel subfamily D member 3)
- PLS1 (plastin 1)
- KAZN (kazrin, periplakin interacting protein)
- ZXDB (zinc finger X-linked duplicated B)
- PTK2B (protein tyrosine kinase 2 beta)
- RASA1 (RAS p21 protein activator 1)
- ASRGL1 (asparaginase and isoaspartyl peptidase 1)

Down-regulated or lower (42):
- GRM5 (glutamate metabotropic receptor 5)
- IPO7 (importin 7)
- ADCK2 (aarF domain containing kinase 2)
- ARHGAP35 (Rho GTPase activating protein 35)
- ARHGAP11A (Rho GTPase activating protein 11A)
- ACKR4 (atypical chemokine receptor 4)
- DRAM1 (DNA damage regulated autophagy modulator 1)
- GH1 (growth hormone 1)
- C11orf71 (chromosome 11 open reading frame 71)
- LOC220594
- LHFPL6 (LHFPL tetraspan subfamily member 6)
- ATP2B1 (ATPase plasma membrane Ca2+ transporting 1)
- CFLAR (CASP8 and FADD like apoptosis regulator)
- DPT (dermatopontin)
- DKFZP434A062 (uncharacterized LOC26102)
- ZNF821 (zinc finger protein 821)
- FGA (fibrinogen alpha chain)
- PDIA6 (protein disulfide isomerase family A member 6)
- DPYSL4 (dihydropyrimidinase like 4)
- KDR (kinase insert domain receptor)
- CACNG4 (calcium voltage-gated channel auxiliary subunit gamma 4)
- ITGB4 (integrin subunit beta 4)
- BEX4 (brain expressed X-linked 4)
- PRCP (prolylcarboxypeptidase)
- CACNG5 (calcium voltage-gated channel auxiliary subunit gamma 5)
- ASAP3 (ArfGAP with SH3 domain, ankyrin repeat and PH domain 3)
- ZNF148 (zinc finger protein 148)
- CCDC59 (coiled-coil domain containing 59)
- SBSPON (somatomedin B and thrombospondin type 1 domain containing)
- CD7 (CD7 molecule)
- FAM13A (family with sequence similarity 13 member A)
- ZNF862 (zinc finger protein 862)
- YME1L1 (YME1 like 1 ATPase)
- ZNF83 (zinc finger protein 83)
- NALF2 (NALCN channel auxiliary factor 2)
- NPM1 (nucleophosmin 1)
- ARID5B (AT-rich interaction domain 5B)
- DKK3 (dickkopf Wnt signaling pathway inhibitor 3)
- HOMER2 (homer scaffold protein 2)
- CHD7 (chromodomain helicase DNA binding protein 7)
- GPX1 (glutathione peroxidase 1)
- DMP1 (dentin matrix acidic phosphoprotein 1)
